Aspirin_SW 1271
Homo sapiens, Harmonizome dataset Tahoe Therapeutics Tahoe 100M Perturbation Atlas

Aspirin perturbation in SW 1271 cell line (Tahoe Therapeutics)

Set type: drug perturbation
Association: gene-drug perturbation associations by differential expression of gene following drug perturbation
Measurement: gene expression by RNA-seq

Increased expression (100):
- CHD1 (chromodomain helicase DNA binding protein 1)
- BIRC3 (baculoviral IAP repeat containing 3)
- YAP1 (Yes1 associated transcriptional regulator)
- PUM2 (pumilio RNA binding family member 2)
- PALM2AKAP2 (PALM2 and AKAP2 fusion)
- PABPC1 (poly(A) binding protein cytoplasmic 1)
- ABL1 (ABL proto-oncogene 1, non-receptor tyrosine kinase)
- GOLGA4 (golgin A4)
- ANKRD28 (ankyrin repeat domain 28)
- SMYD3 (SET and MYND domain containing 3)
- OSMR (oncostatin M receptor)
- TAF1D (TATA-box binding protein associated factor, RNA polymerase I subunit D)
- NAMPT (nicotinamide phosphoribosyltransferase)
- EEF2 (eukaryotic translation elongation factor 2)
- CDK5RAP2 (CDK5 regulatory subunit associated protein 2)
- NPM1 (nucleophosmin 1)
- TPX2 (TPX2 microtubule nucleation factor)
- YTHDC1 (YTH N6-methyladenosine RNA binding protein C1)
- CRIM1 (cysteine rich transmembrane BMP regulator 1)
- EEF1A1 (eukaryotic translation elongation factor 1 alpha 1)
- TAF7 (TATA-box binding protein associated factor 7)
- COG5 (component of oligomeric golgi complex 5)
- PHC3 (polyhomeotic homolog 3)
- BCLAF1 (BCL2 associated transcription factor 1)
- KIF5B (kinesin family member 5B)
- COG6 (component of oligomeric golgi complex 6)
- CDC42SE2 (CDC42 small effector 2)
- P4HA1 (prolyl 4-hydroxylase subunit alpha 1)
- IGFBP3 (insulin like growth factor binding protein 3)
- DDX46 (DEAD-box helicase 46)
- ARHGEF12 (Rho guanine nucleotide exchange factor 12)
- HERC1 (HECT and RLD domain containing E3 ubiquitin protein ligase family member 1)
- FXR1 (FMR1 autosomal homolog 1)
- SET (SET nuclear proto-oncogene)
- HNRNPU (heterogeneous nuclear ribonucleoprotein U)
- ATP13A3 (ATPase 13A3)
- PCNX4 (pecanex 4)
- CPAP (centrosome assembly and centriole elongation protein)
- HJURP (Holliday junction recognition protein)
- STAT3 (signal transducer and activator of transcription 3)
- BHLHE40 (basic helix-loop-helix family member e40)
- DDX6 (DEAD-box helicase 6)
- COPA (coat protein complex I subunit alpha)
- CLTC (clathrin heavy chain)
- SEPTIN2 (septin 2)
- GOLM2 (golgi membrane protein 2)
- RPS16 (ribosomal protein S16)
- DGKD (diacylglycerol kinase delta)
- NUP58 (nucleoporin 58)
- NEDD4 (NEDD4 E3 ubiquitin protein ligase)
- FTH1 (ferritin heavy chain 1)
- TOP2A (DNA topoisomerase II alpha)
- GOLGA2 (golgin A2)
- SGO2 (shugoshin 2)
- ZCCHC7 (zinc finger CCHC-type containing 7)
- TOP2B (DNA topoisomerase II beta)
- HSP90AB1 (heat shock protein 90 alpha family class B member 1)
- LRRFIP2 (LRR binding FLII interacting protein 2)
- NIPBL (NIPBL cohesin loading factor)
- RANBP2 (RAN binding protein 2)
- KLHL24 (kelch like family member 24)
- CUL3 (cullin 3)
- AHCTF1 (AT-hook containing transcription factor 1)
- CEP250 (centrosomal protein 250)
- ELL2 (elongation factor for RNA polymerase II 2)
- TXNIP (thioredoxin interacting protein)
- APLP2 (amyloid beta precursor like protein 2)
- RNF216 (ring finger protein 216)
- EIF3A (eukaryotic translation initiation factor 3 subunit A)
- SEC24A (SEC24 homolog A, COPII component)
- PJA2 (praja ring finger ubiquitin ligase 2)
- ZNF292 (zinc finger protein 292)
- CEP295 (centrosomal protein 295)
- ZBTB10 (zinc finger and BTB domain containing 10)
- CENPF (centromere protein F)
- IPO5 (importin 5)
- GOLT1B (golgi transport 1B)
- TXNRD1 (thioredoxin reductase 1)
- ATP6V0A1 (ATPase H+ transporting V0 subunit a1)
- CUL5 (cullin 5)
- TMEM245 (transmembrane protein 245)
- TBC1D15 (TBC1 domain family member 15)
- WDR43 (WD repeat domain 43)
- GSK3B (glycogen synthase kinase 3 beta)
- SLC2A3 (solute carrier family 2 member 3)
- DIAPH3 (diaphanous related formin 3)
- FAM117B (family with sequence similarity 117 member B)
- KIAA1958 (KIAA1958)
- FBXL17 (F-box and leucine rich repeat protein 17)
- BAZ2A (bromodomain adjacent to zinc finger domain 2A)
- RBM6 (RNA binding motif protein 6)
- PIK3C2A (phosphatidylinositol-4-phosphate 3-kinase catalytic subunit type 2 alpha)
- ECPAS (Ecm29 proteasome adaptor and scaffold)
- AKAP9 (A-kinase anchoring protein 9)
- PER1 (period circadian regulator 1)
- VPS13C (vacuolar protein sorting 13 homolog C)
- BRWD1 (bromodomain and WD repeat domain containing 1)
- TPM3 (tropomyosin 3)
- DNAJC25 (DnaJ heat shock protein family (Hsp40) member C25)
- SCAF11 (SR-related CTD associated factor 11)

Decreased expression (100):
- GAPDH (glyceraldehyde-3-phosphate dehydrogenase)
- VIM (vimentin)
- TMSB10 (thymosin beta 10)
- HSP90B1 (heat shock protein 90 beta family member 1)
- TPT1 (tumor protein, translationally-controlled 1)
- PTMA (prothymosin alpha)
- LDHA (lactate dehydrogenase A)
- ANGPTL4 (angiopoietin like 4)
- HMGA2 (high mobility group AT-hook 2)
- ZC3HAV1 (zinc finger CCCH-type containing, antiviral 1)
- CD44 (CD44 molecule (IN blood group))
- PRSS23 (serine protease 23)
- MTHFD1L (methylenetetrahydrofolate dehydrogenase (NADP+ dependent) 1 like)
- KCNMA1 (potassium calcium-activated channel subfamily M alpha 1)
- DST (dystonin)
- ZBTB20 (zinc finger and BTB domain containing 20)
- HSP90AA1 (heat shock protein 90 alpha family class A member 1)
- AGAP1 (ArfGAP with GTPase domain, ankyrin repeat and PH domain 1)
- FMNL2 (formin like 2)
- FNDC3B (fibronectin type III domain containing 3B)
- POTEF (POTE ankyrin domain family member F)
- MAP1B (microtubule associated protein 1B)
- LRRFIP1 (LRR binding FLII interacting protein 1)
- AKAP13 (A-kinase anchoring protein 13)
- ANXA2 (annexin A2)
- PLOD2 (procollagen-lysine,2-oxoglutarate 5-dioxygenase 2)
- CALM1 (calmodulin 1)
- PRKCA (protein kinase C alpha)
- IGF2 (insulin like growth factor 2)
- ZSWIM6 (zinc finger SWIM-type containing 6)
- RIGI (RNA sensor RIG-I)
- SVIL (supervillin)
- TBC1D8 (TBC1 domain family member 8)
- FLNB (filamin B)
- PTK2 (protein tyrosine kinase 2)
- RAD51B (RAD51 paralog B)
- UBE2E2 (ubiquitin conjugating enzyme E2 E2)
- AHNAK (AHNAK nucleoprotein)
- TIMP1 (TIMP metallopeptidase inhibitor 1)
- S100A10 (S100 calcium binding protein A10)
- MACF1 (microtubule actin crosslinking factor 1)
- PITPNC1 (phosphatidylinositol transfer protein cytoplasmic 1)
- RAI14 (retinoic acid induced 14)
- SLC38A2 (solute carrier family 38 member 2)
- BMPR2 (bone morphogenetic protein receptor type 2)
- ERC2 (ELKS/RAB6-interacting/CAST family member 2)
- RPLP1 (ribosomal protein lateral stalk subunit P1)
- NT5E (5'-nucleotidase ecto)
- THSD4 (thrombospondin type 1 domain containing 4)
- SERPINE2 (serpin family E member 2)
- BZW1 (basic leucine zipper and W2 domains 1)
- TRIO (trio Rho guanine nucleotide exchange factor)
- MARCKS (myristoylated alanine rich protein kinase C substrate)
- SPAG9 (sperm associated antigen 9)
- CCND1 (cyclin D1)
- B2M (beta-2-microglobulin)
- TM4SF1 (transmembrane 4 L six family member 1)
- NAV2 (neuron navigator 2)
- SQSTM1 (sequestosome 1)
- SERPINE1 (serpin family E member 1)
- SPOCK1 (SPARC (osteonectin), cwcv and kazal like domains proteoglycan 1)
- GNAS (GNAS complex locus)
- ITGA2 (integrin subunit alpha 2)
- MT2A (metallothionein 2A)
- PMEPA1 (prostate transmembrane protein, androgen induced 1)
- CSNK1A1 (casein kinase 1 alpha 1)
- SMURF2 (SMAD specific E3 ubiquitin protein ligase 2)
- RPL26 (ribosomal protein L26)
- TANC2 (tetratricopeptide repeat, ankyrin repeat and coiled-coil containing 2)
- SDC4 (syndecan 4)
- HSPA5 (heat shock protein family A (Hsp70) member 5)
- EXOC4 (exocyst complex component 4)
- PRR16 (proline rich 16)
- CD55 (CD55 molecule (Cromer blood group))
- INTS6 (integrator complex subunit 6)
- N4BP2L2 (NEDD4 binding protein 2 like 2)
- CDKAL1 (CDKAL1 threonylcarbamoyladenosine tRNA methylthiotransferase)
- SH3KBP1 (SH3 domain containing kinase binding protein 1)
- BICD1 (BICD cargo adaptor 1)
- DPYD (dihydropyrimidine dehydrogenase)
- PODXL (podocalyxin like)
- ACTN1 (actinin alpha 1)
- SEMA3A (semaphorin 3A)
- DDX5 (DEAD-box helicase 5)
- IER3 (immediate early response 3)
- HLA-B (major histocompatibility complex, class I, B)
- CTNNA1 (catenin alpha 1)
- PCED1B (PC-esterase domain containing 1B)
- RPL35A (ribosomal protein L35a)
- PKM (pyruvate kinase M1/2)
- FUS (FUS DNA/RNA binding protein)
- S100A9 (S100 calcium binding protein A9)
- RPS3 (ribosomal protein S3)
- RPS8 (ribosomal protein S8)
- PFN1 (profilin 1)
- ABL2 (ABL proto-oncogene 2, non-receptor tyrosine kinase)
- GBE1 (1,4-alpha-glucan branching enzyme 1)
- ASAP1 (ArfGAP with SH3 domain, ankyrin repeat and PH domain 1)
- IMMP2L (inner mitochondrial membrane peptidase subunit 2)
- IGF2BP3 (insulin like growth factor 2 mRNA binding protein 3)
